CPC016 A375 6H-pyrrolidinedithiocarbamate ammonium-10.0
Homo sapiens, Enrichr library LINCS L1000 Chem Pert

Set type: genes differentially expressed after treatment with a drug or compound
Resource: https://clue.io/

Up-regulated or higher (23):
LAMB4, CDHR1, ADRA1A, AMZ2, P4HA2, RAD50, GAPDH, PHGDH, TCERG1, PTK2B, SYNGR3, MELK, ERLIN1, SIKE1, AMT, HOMER2, UBQLN2, ASRGL1, CEP97, NR0B1, ODR4, NR0B2, ALDOB

Down-regulated or lower (22):
ADRA2B, COCH, POP4, CCHCR1, CALU, ATP2B1, CDK10, CDKN2D, CYLD, PTPN1, DOCK6, AKT1, DHRS2, AGK, DNMT1, KAZALD1, ECEL1, PTPN21, ATP2C1, JMJD7, PUM2, AAK1
